Gene set: bleomycin mus musculus gpl1261 gse25640 chdir
Species: Mus musculus
Database: Enrichr library Drug Perturbations from GEO 2014
Study: GSE25640
Set type: genes differentially expressed after treatment with a drug or compound
Resource: http://www.ncbi.nlm.nih.gov/geo/

Up-regulated or higher (801):
2610524H06Rik, Prc1, Psap, Adgre1, Mtm1, Gdf15, Mdk, Tnfrsf12a, P2ry6, Spc25, Ccl21b, Lamc2, Bmp1, Zranb3, Sfrp1, Atp8b1, Sgo2a, Lrp2, Inhbb, Gpr176, Batf3, Zmynd15, Hspa4, Wfdc17, Rsad2,
Thyn1, Heyl, Retnla, Kif11, Cthrc1, Phgr1, Lif, 3830403N18Rik, E2f8, Kpna3, Nrcam, Gpr35, Adam17, Irak4, Msln, Egr2, Hif1a, Clec11a, Rp2, Gjb3, Fam167b, Ctsb, Fbln2, Kif22, AI844685,
Mal, Rgs5, Il4ra, Oas1g, Cacna2d1, Brca1, Ddit4, Cd84, Pdgfc, Asf1b, Smc2, Parva, Spag5, Lacc1, Clec4b1, Sacs, Tgfbr1, Serpinb9, Csmd1, Ccnb1, Enpp1, Tgfbi, Sbno2, E130114A11Rik, Akr1b8,
Calm3, Cstb, Casp12, A730054J21Rik, Nceh1, Ccna2, Bend4, Ccdc122, Fbn1, Cilp, Gusb, B4galt6, Glipr2, Mtmr11, Col3a1, Zmat3, Psrc1, S100a4, Pira6, Mmp2, Plk1, Fscn1, Cenpp, Ighg3, Gas7,
Tubb2b, Gla, Klhdc8a, Wfdc21, Bak1, Itgae, Kcne4, 2610305J24Rik, Depdc1b, Fignl1, Rab3il1, Cd86, Morrbid, Capn6, Osmr, Clec4a2, Mfap5, Col8a1, Cdkn3, Snx7, 9430012M22Rik, Egr3, Tnfrsf18, C3ar1, Orm1,
H2-DMb1, Atp6v0d2, Ezh2, Lmnb1, LOC215866, Fam110d, Rab3c, Ccl7, Cacnb3, Cd48, 1500009L16Rik, Nfkbie, Myo7a, Melk, Ncapg, Clec7a, Tnfrsf11b, Cip2a, Cldn2, Tubb6, Tyrobp, Plet1, Aurkb, Knop1, Trem2,
Ms4a6d, Mcm5, Hacd1, Ndrg1, Ca13, Scarb1, Tlr6, Galc, Epha3, Stil, Mki67, Malt1, Atp1a3, C1qb, Foxs1, Nrep, Cxcl16, AF251705, Gpr160, Timp1, Espl1, Cyp51, Cenpe, Ntrk2, Clec5a,
LOC544903, Apoe, Shc4, Opcml, Iigp1, Aurka, Cenpa, Piwil4, Slc37a2, Dab2, Npl, Tmem252, Fbln7, Cdca5, Itgb2, Lrg1, Sfn, Spock2, Igfbp2, Rgs16, Cenpi, Susd2, Pign, Myef2, Olr1,
Ctps1, Kntc1, Fcgr2b, Pmepa1, Thbs4, Ckmt1, Cyp20a1, Ndc80, H2ac23, Ctsd, Cxcl13, Dclk1, Rnd3, S100a14, Glipr1, Dscc1, Ccng1, Lrrc8c, Slc68a1, Col5a2, Mctp1, Trim59, Cpxm1, Ctsh, Slc7a2,
Pdia3, Sulf2, Ercc6l, Msr1, Spc24, Pla2g7, Scamp5, E2f3, Aspm, Cenpf, Myo5a, Fcrl2, Itgb6, Racgap1, Apold1, Fndc1, Adam10, C230066G23Rik, Pgf, Cers3, Lcorl, Sertad4, Col5a3, Nusap1, Fcer1g,
Lama1, Lpl, Clec4n, Slc19a2, Psat1, Bcl3, AI256396, Trip13, Rab20, Pdzrn3, Cpne2, Slc7a8, Lat2, Dtl, Sting1, Ccnb2, Mpeg1, Lgals1, Ube2c, Ncf1, Ror2, F10, Tc2n, Grem1, AI607873, Tifa,
Ighg1, Rai14, Naip2, Pebp1, Cenpk, Cd300lf, Nfil3, Serpine1, Ccl6, Vmp1, Rnf128, Mybpc2, Pole2, Ccl2, Nek6, Casp3, Tfap2a, Rab32, C1qa, Hmox1, Arid5a, E2f7, Jpt1, Igf1, Lcn2,
Depdc7, Capg, Cd200r1, Ifit1, Pdgfrl, Dnm3os, Dck, Il6, Ckap2, Sorcs2, Ackr1, Bcl2a1d, Ly86, Serpina3n, Plk4, Dbf4, Dmp1, Gm11583, Gatm, Ppic, C1qtnf3, Tbxas1, Dctn4, LOC100038947, Marchf3,
Areg, Sfrp2, Tfdp2, Coxfa4l3, F630007L15Rik, Clec4d, Myc, Evi2a, Cep55, Gpnmb, Kng1, Cd44, Csf2rb, Bmp2k, Matn2, Hhip, Serpina3g, Crlf1, Tgm1, Rfc4, Eln, Col1a2, Fcgr3, Meg3, Ccl8,
Ccdc80, Noct, Ccl12, Ccr2, Cxcl12, D17H6S56E-5, Cks1b, Cdk19, Gda, Wnt5a, Clu, Mt2, Sgpl1, Mapk13, Pth1r, Amd1, Cpt1c, Aspn, Nlgn2, Spry4, Bdkrb1, Cldn4, Ckap2l, P2ry14, Pclaf,
Ccne2, Pimreg, Cdca2, H19, Prcp, Itgav, Tspan6, Procr, Lum, Tlr7, Tmtc3, Ppfia4, Cap1, C1qtnf6, Lipa, Rigi, Megf10, Oaf, P3h1, Ctsa, Il1rn, Ttyh2, Hcn1, Pira2, Marchf1,
Adamts12, Ptger3, Plac8, Abcb7, Mmp14, Mycn, Pla1a, Ptx3, Col4a2, Htr2b, P2ry2, Celf5, Tfpi2, Sptssb, Sprr2a2, Coro1c, Tnfaip2, Cd300lb, Rrm2, Cxcl10, Mgl2, Fmod, Armcx4, Sirpa, Pla2g15,
Atf3, Prg4, Litaf, Armc9, Gins1, Ccl9, Ctsk, Krtap17-1, Ccl3, Tcf19, Cfb, Adamts1, Ecrg4, Rn18s, Tlr13, Cks2, Hvcn1, Mcm3, Cdca3, Col1a1, Isg15, Mis18bp1, Dtx4, Fam20c, Rnf180,
Aldoc, Sirpb1a, Pbk, Slc15a3, Anln, Plek, Man2b1, Ighg, Ccnd1, Bub1, Kdelr3, Tmem54, Chodl, Chek1, Ereg, Acp5, Dio2, Fst, Cybb, Lamb3, Mmp8, Pik3cg, Sema3d, Mafb, Wfdc12,
Ect2, Gpr34, Ube2t, Cenpw, Slfnlnc, Ccl17, Slc39a2, Cdca8, Ska1, C1qc, Clcn5, Rasl11a, Clec4a3, Fut4, Pld4, Nabp1, Mad2l1, Cotl1, Mest, Lrp12, Smarca1, Havcr2, St8sia6, Spats2l, Rgs1,
Ncapd2, Acsl4, Ccn2, Pcdhb9, Slc40a1, Diaph3, Pik3r3, Kif23, Slamf9, Sla, Axl, Parm1, Arl15, Pkhd1, Chsy3, Itgb8, Lilrb4a, Ptgs1, Ddias, Col12a1, Gcnt1, Dlgap5, Cyth4, Exo1, Cdkn1a,
Sesn3, Plxnc1, Csf2rb2, Shh, Gas2l3, Arf2, S100b, Mlec, Cemip, Adam15, Mmp13, Adam12, Uck2, Pkib, Haspin, Ncapg2, Cenpl, Ankrd34b, Tnc, Veph1, Clmp, Kif2c, Iqgap3, Hmgb2, Galns,
Ccr5, Plekha8, Mcm2, Cxcl9, Raly, Chil4, Pappa2, Lrr1, Lhfpl2, Dkk2, Dok2, Col5a1, Cd177, Kynu, P4ha3, Rcan1, Ccn4, Soat1, Ackr3, Prnd, Ncoa7, C4b, Ctss, Cdc20, C5ar1,
Nnat, Tnfrsf1b, Sprr2a1, Cdk1, Pycard, Tdo2, Cebpd, Ndnf, Slc26a4, Rgs4, Nus1, Pabpc1, Thbs2, Cp, Reln, Socs3, Cd200r4, Ch25h, Lgmn, Slc7a7, Cyp4f39, Arrb2, Tnfrsf21, Myo1f, Tk1,
Frzb, Hexb, Ppa1, Col18a1, Alox5ap, Gadd45g, Marcksl1, Ncf2, Plcd4, 3110080E11Rik, Serpinb6b, Gtf2f2, Pik3r5, Clec4e, Sema7a, Abca1, Ighm, Abhd12, Cmah, Cd34, Prdx4, Ctsz, Hdlbp, Pcdh7, Tifab,
Nckap1l, Cysltr1, Clca1, Arg1, Ttk, Kif20a, Sprr1a, Tpx2, Znf41-ps, Dbn1, Shisa4, 2200002D01Rik, Scd1, Rfc5, Lgals3, Aif1, Copg2os2, Bub1b, Itm2a, 4732423E21Rik, Rrm1, Spp1, Bhlhe22, Fjx1, Mark1,
Fen1, Atl3, Snx10, Afp, Jpt2, Jchain, Steap2, Dcstamp, Anapc15, Adamts2, Vcan, Mmrn1, Ptpn2, Ankrd37, Col4a1, Incenp, Nuf2, DBC1, Slc39a14, Basp1, Slc6a20a, Fstl1, F7, Lair1, Tlr2,
Sgo1, Nudt5, Cd5l, Cd109, Sdcbp, Tgfb2, Igh-VJ558, Depdc1a, Adamts4, Cenpn, Il1rl2, Chl1, Kif4, Slc11a1, Gja1, Ltbp2, Nubp1, Itgax, Top2a, Birc5, Mmp19, Lpxn, Sulf1, Zfp423, Arg2,
Ccr1, Mthfd2, Pole, Nipa2, Fxyd6, Pld3, Map2, Fn1, Skp2, Atad2, Plb1, Clip4, Pirb, Frem1, Rad51, Mpzl2, Shcbp1, Slc6a14, Rad51ap1, Hells, Cfp, Loxl2, Tfec, Phex, Prune2,
Tfpi, Ckap4, Retreg3, Fxyd4, Fkbp10, Twf1, Mrc1, Enc1, Slc5a1, GM19831, Ripk3, Has2, Inava, Igfbp7, Glrx, Arhgap11a, Sh3pxd2b, Adgrg2, Chrna7, Tyms-ps, Cd276, Gm19990, Knstrn, 6030422H21Rik, Sema3a,
Zwilch, Pilra, Sdc1, Ptger4, Uhrf1, Slc67a2, Edem1, Spdl1, Ms4a7, Epb41l5, Csf2ra, Fcgr1, Saa3, Pcdhb7, Clspn, Lox, Rnf149, Lpcat2, 5830400J07Rik, Mt1, Cyp7b1, Tacc3, Col15a1, Zfp947, Ildr2,
Tmem273, Thbs1, 9530086O07Rik, Scn3b, Ccnf, Esco2, Vamp7, Cd68, Bst1, Gins2, Clca2, Ms4a6c, Cd300a, Eda2r, Fndc3b, Sh2b2, Nrxn1, Itgbl1, Tmem26, Serpine2, Cnr1, Cdc6, Gpr65, Tbc1d2, Kif20b
